CRCGN017_MCF10A.TP53.M_24H:K01
Homo sapiens, Harmonizome dataset Carcinogenome Chemical Perturbation Carcinogenicity Signatures

edaravone 100.3 um perturbation at 24 h in MCF10A.TP53.M (Carcinogenome)

Set type: small molecule perturbation
Association: gene-small molecule perturbation associations by differential expression of gene following small molecule perturbation
Measurement: gene expression by L1000 assay

Increased expression (20):
ABCC5, CXCL2, FGFR4, GRB10, ACAA1, RHCG, SUPV3L1, CAPN1, AOPEP, DENND10, TBC1D31, CRNN, BIK, DTX2, EIF2B5, PARL, ADH7, ABL1, AAR2, ALDH3A1

Decreased expression (67):
LYPLA1, HMG20B, AKR7A2, NR2F6, CD226, MRPL15, CIAPIN1, AKR7A3, OCEL1, LRP1B, RFX4, LYPLA1-TCEA1, EPCIP, SLCO1C1, KLHL26, NDST3, BABAM1, KDM3A, NT5DC2, ADGRB3, TOX, GDF10, PTPRN2, HNF4G, MBNL3,
SCG3, CCDC102B, DIRAS2, CDH10, NR2E1, CCDC181, PRDM5, TDRD1, LORICRIN, KLF10, SP4, DIAPH3, PDE3A, F2RL2, IKZF2, TBR1, FGF14, SCG2, PTPRK, CNGA3, EDDM3B, SCAI, NLGN4Y, ABCD2, NOL4,
CNTN6, ELOVL2, SYTL3, KALRN, GTPBP3, MAPK10, NRCAM, TSBP1, SPATA6L, UBE2W, DAPK1, PRKCQ, TGFB3, SCAPER, PALS2, MEX3C, CTAGE1
